Gene set: LJP005 MCF10A 3H-PD-0325901-0.37
Species: Homo sapiens
Database: Enrichr library LINCS L1000 Chem Pert
Set type: genes differentially expressed after treatment with a drug or compound
Resource: https://clue.io/

Up-regulated or higher (41):
COL1A2, BTK, PPL, SUV39H1, PLXNB2, GATM, TRIM22, COL3A1, TSC22D3, LY6D, HSPA2, PIR, GJA1, RPL37A, SLC7A11, PTGS1, AKR1B10, CA12, MSRA, JUP, CBR3, ID2, NUPR1, HPGD, RARRES1,
GALC, ADGRG2, TLE1, GNAI1, CLDN10, RGS2, CITED2, FGFR3, MATN2, AKR1C1, OLFM1, AEBP1, TLE4, ALDH1A1, GPRC5B, PAPSS2

Down-regulated or lower (68):
- HBEGF (heparin binding EGF like growth factor)
- ACTN1 (actinin alpha 1)
- IGFBP2 (insulin like growth factor binding protein 2)
- NRGN (neurogranin)
- F5 (coagulation factor V)
- TM4SF1 (transmembrane 4 L six family member 1)
- NR4A3 (nuclear receptor subfamily 4 group A member 3)
- EGR3 (early growth response 3)
- SPRY4 (sprouty RTK signaling antagonist 4)
- COL11A1 (collagen type XI alpha 1 chain)
- SOX11 (SRY-box transcription factor 11)
- SLC20A1 (solute carrier family 20 member 1)
- DNAJC12 (DnaJ heat shock protein family (Hsp40) member C12)
- HLA-DQA1 (major histocompatibility complex, class II, DQ alpha 1)
- ANKRD36B (ankyrin repeat domain 36B)
- MYO6 (myosin VI)
- EGR1 (early growth response 1)
- SOX9 (SRY-box transcription factor 9)
- FUT8 (fucosyltransferase 8)
- MYC (MYC proto-oncogene, bHLH transcription factor)
- RBP4 (retinol binding protein 4)
- IER3 (immediate early response 3)
- CCL20 (C-C motif chemokine ligand 20)
- DDX21 (DExD-box helicase 21)
- TNC (tenascin C)
- LCK (LCK proto-oncogene, Src family tyrosine kinase)
- MAFF (MAF bZIP transcription factor F)
- FOSL1 (FOS like 1, AP-1 transcription factor subunit)
- NETO2 (neuropilin and tolloid like 2)
- LRBA (LPS responsive beige-like anchor protein)
- ELK3 (ETS transcription factor ELK3)
- LIF (LIF interleukin 6 family cytokine)
- NET1 (neuroepithelial cell transforming 1)
- ALDH1A3 (aldehyde dehydrogenase 1 family member A3)
- DUSP4 (dual specificity phosphatase 4)
- HMGA2 (high mobility group AT-hook 2)
- MICAL2 (microtubule associated monooxygenase, calponin and LIM domain containing 2)
- STX1A (syntaxin 1A)
- TFF1 (trefoil factor 1)
- PHLDA2 (pleckstrin homology like domain family A member 2)
- CXCL8 (C-X-C motif chemokine ligand 8)
- ARHGEF2 (Rho/Rac guanine nucleotide exchange factor 2)
- FLNB (filamin B)
- NKX2-1 (NK2 homeobox 1)
- TNIP1 (TNFAIP3 interacting protein 1)
- LMO3 (LIM domain only 3)
- PLAUR (plasminogen activator, urokinase receptor)
- DUSP6 (dual specificity phosphatase 6)
- LGALS1 (galectin 1)
- GLS (glutaminase)
- ENC1 (ectodermal-neural cortex 1)
- LGR5 (leucine rich repeat containing G protein-coupled receptor 5)
- MYLK (myosin light chain kinase)
- FHL2 (four and a half LIM domains 2)
- MCL1 (MCL1 apoptosis regulator, BCL2 family member)
- ODC1 (ornithine decarboxylase 1)
- AMIGO2 (adhesion molecule with Ig like domain 2)
- DHRS2 (dehydrogenase/reductase 2)
- LDLR (low density lipoprotein receptor)
- EPHA2 (EPH receptor A2)
- AHSG (alpha 2-HS glycoprotein)
- CLDN4 (claudin 4)
- GPRC5A (G protein-coupled receptor class C group 5 member A)
- EMP1 (epithelial membrane protein 1)
- EIF5A (eukaryotic translation initiation factor 5A)
- TGFBR2 (transforming growth factor beta receptor 2)
- PHLDA1 (pleckstrin homology like domain family A member 1)
- IER2 (immediate early response 2)
